# BRD-K63511615_-666_MCF7_6.0_h_10.0_um

Organism: Homo sapiens
Source: Harmonizome dataset LINCS L1000 CMAP Signatures of Differentially Expressed Genes for Small Molecules
Set type: small molecule perturbation
Association: gene-small molecule associations by differential expression of gene following small molecule perturbation
Measurement: gene expression by L1000 assay

Increased expression (20):
IL1R1, GULP1, CAV1, POSTN, PRAME, IGF2BP3, NTRK2, SERPINI1, VTCN1, CXCL14, ARL4C, H2BC8, XIST, ADD3, COL11A1, ANXA4, COL5A2, PAK1, THY1, PCK1

Decreased expression (10):
FABP5, TCN1, NFIB, STOM, RNF167, KRT18, KRT7, NT5DC2, TSPYL5, HES1
